RRM2 OE human GSE39999 sample 1560
Homo sapiens, Enrichr library Gene Perturbations from GEO

Study: GSE39999
Set type: genes differentially expressed after knockdown, knockout, mutation or overexpression of the named gene
Resource: http://www.ncbi.nlm.nih.gov/geo/

Up-regulated or higher (285):
EBF4, POU3F3, CT47A7, ADAMTSL5, RRM2, PLPPR3, DUSP6, GJD4, EGFEM1P, FAM107B, LOC101927865, CCIN, LCMT1-AS2, SACS, LDAF1, PLA2G4A, LOC728084, HS3ST2, TNC, PHLPP1, COXFA4L3, TYMS, LOC100507277, LINC00242, LGALS8-AS1,
H1-9P, SLAMF9, ZNF497, BTBD16, MUC16, PTX3, TRARG1, PET117, FGF17, CBFA2T3, LOC100509683, OXT, CCL4, TTC8, CHST11, TGM4, GMPR, EPIST, IL1R1, MSMO1, APOBEC3A, RASGEF1C, TLR2, NUP160, LINC00691,
DCAF16, TOR4A, TMEM132C, EYA2, PLS3, CLDN1, PIP4P2, HMX1, CCL3, ANKRD33, MMP12, NIP7, IL17D, SYCP2L, XGY2, PHOSPHO1, CDC6, LOC100293211, NBAT1, LOC286189, SOX8, APCDD1L, PDLIM1, PPARG, OTC,
PDZRN4, MNS1, ANXA8, MT-CO1, C16orf54, HAVCR2, LRRC4B, LINC02716, UCN2, HPR, LTB4R2, TIMP3, LOC100287628, HDAC10, TOB1, ICAM1, MALAT1, LOC100505709, DUX5, EID2B, ACSBG2, SOX9-AS1, B4GALNT4, LOC646482, OVOS2P,
LOC100133660, LYZ, LONRF3, TOP2A, AGT, REXO1L1P, GRIK4, IFI6, MAS1L, PP12613, FRRS1, CENPK, LOC101927876, PRSS8, RNF150, METTL1, C10orf55, SLC9A7, CHML, CYAT1, OLR1, CCNE2, CEP55, HERC2P3, CCL1,
CCL24, DACT1, CSDC2, PCLAF, IGLV1-36, MGC10814, LOC100506234, LOC100288104, PGAM2, ENC1, IL1RAP, CORO2A, EPS8, FAM241B, APOBEC3B, SCN4A, PIGW, ARRDC4, LRRC70, IFNA16, NCAPG, LRRC37A, LINC01220, UHRF1, LOC100131170,
SLITRK1, AADACP1, SLC28A3, JAKMIP2, CATSPERD, BOD1L2, ALMS1-IT1, LINC01226, G0S2, TREM1, PENK, TEX36, LRRC25, LOC101928748, STATH, ETV5, GLB1L2, ATP6V0D2, PRG2, TUBA8, HHIPL1, ANLN, NDP, TRIM61, LOC101929441,
DHRS9, FSCN2, CSN1S2AP, SEMA6C, FAM111B, MT-CO3, INSIG1, SPIN4, CDH18, ALDH1A3, H3C1, MIR4435-2HG, RETREG1, CCL7, PPP1R2C, LIMS3, AFMID, SGCA, LOC101928052, MYOM3, C14ORF56, TTTY1, C1orf74, LOC101927948, ANKRD18B,
LOC100287525, SPAG1, KIF18B, LOC440983, BLOC1S4, SLIT2-IT1, LOC339760, ITPRID2, ANKRD44-IT1, DUSP12, CLEC5A, KCNN4, TCERG1L, SOS1-IT1, CCDC187, FAM13C, L2HGDH, PAMR1, APOC1, LOC100505729, LOC100507197, MRLN, H2BC4, CCL27, ZNF804A,
DEFB105A, LOC100507345, CCN3, MAPK8IP1, BIRC7, ZMIZ1-AS1, TLDC2, OPTC, MINDY4, CIDEA, AQP11, VSTM1, LOC101927849, ELFN1, CRABP2, PKMYT1, SLC7A11, LOC100507186, F10, SLC38A2, H4C13, TH, CLCN2, GAGE8, KIF14,
SLC7A11-AS1, MISO1, CPT1C, ALOX15, ST7-AS1, NDRG3, LPL, LOC100507506, SPARC, FREM3, GPR137C, RNF24, ALDH1A2, COX6A1P2, H3C11, UCK2, FOXF2, TSPAN31, KCNIP2-AS1, ACTL10, FCGR1BP, ATP6V1A, EFNA2, MTFMT, POLR1F,
LOC441167, TNNI3K, KCNJ18, FLJ16779, OSGIN1, BDKRB1, SPAG8, CNN1, PPBP, OR7E24

Down-regulated or lower (315):
DNASE1L3, LOC101928231, SIGLECL1, PSORS1C3, PFKM, SNHG5, HERC2P9, TBC1D19, MAP3K15, SATB2, MOCOS, DNAAF3, LRRC19, TRH, SRRM2, PPP1R17, ADAMDEC1, AUH, LINC00607, TEX36-AS1, ZNF404, STEAP2, ZCCHC7, LTV1, MGAT4D,
FLJ31104, TTC9C, ERMARD, ANKRD26, TMLHE-AS1, LOC728475, LEFTY1, ABCA6, TRIM5, CHRNB4, NCKAP1L, LOC100286909, TAF13, PLP1, RBM24, KIAA1210, NPW, GPR61, OLMALINC, HIRA, IRAK1BP1, DGKH, HYAL1, LOC101928858, NAT2,
IFT70A, NAT8, FAM106A, SLC16A10, PILRB, CAPN11, BIK, C5, AMH, RAB17, C2orf92, RSRP1, MS4A5, SUOX, FLJ41757, CPLANE1, ERGIC1, NMRK1, CFI, KRTAP4-6, FBXL17, LOC100506047, RGS17, DEPDC1B, CCL26,
GABRA3, SNORA28, TAS2R8, FLJ36848, MAGEA12, HTR2B, ZNF257, LOC644656, SLCO2B1, USP40, LOC100506661, HYAL4, TMEM266, MAGEC3, ZMYND15, TOB1-AS1, HIC1, TXLNGY, HTR1D, LOC100132735, NBPF20, HABP2, SLC16A9, SND1-IT1, LOC100506974,
FZD10, THAP2, COX17, DNAJB6, TPST1, LOC100507100, LOC100505937, LOC100132077, CHRNG, TCP11, LINC00934, LOC284014, SPAG5, ZNF428, MS4A12, KIF23, CFAP107, OR1D2, ATF6B, GJB2, PCAT7, ANGPTL4, IL22RA2, NME8, FAM43B,
TBCK, IL10RB-DT, DLGAP4-AS1, TRHR, LOC102723831, ZNF441, NUDT16L2P, LOC101929718, LOC100506922, ANP32A-IT1, HEXIM2, OR2W3, LINC00543, TSPAN7, MAP2K6, MMP1, PGBD1, USP27X-DT, TIGD1, LOC389332, LINC01560, NUP50-DT, MLNR, ALLC, GPR171,
DUSP4, LINC00597, TACR3, LINC01419, HERC1, SLX4IP, KRT19, TRIM59, LOC100286925, IGFL1, MIR155HG, LOC100507557, LOC145474, LDLRAD4-AS1, LOC389831, PJVK, ENPP7, DENND2B, PLGLA, LINC00355, LOC101927438, PRSS40A, CLHC1, LOC283731, MAP1LC3C,
LOC114224, SCP2D1, ZNF285, LOC647323, SNORA71B, ZNF585B, DRG1, IGIP, LRRC3B, FBXW4P1, CSTF2, S100G, ABCA9, ASB17, FAM30A, FLI1, H2AC11, BRINP3, RSAD2, TIGD6, PLGLB1, PDHA2, ZNF177, GARIN6, FRAT1,
CCDC148-AS1, LOC494150, LINC01355, GCNA, DLST, LLGL2, GPRASP2, CAPN3, FAM167B, ANKRD34C, LINC01181, TMEFF1, LORICRIN, OR51J1, IRX4-DT, GMNC, ZNF415, TLR5, PMS2P1, BSN, GCNT4, PAK6-AS1, LXN, ITPR1-DT, ZNF22-AS1,
TNFSF4, H2BC9, FNDC1, LOC100509703, PVRIG, LOC388820, ENTPD4, CAHM, HNRNPUL2, ATG16L2, SNHG22, GOLGA6A, SDHB, DENND4B, NFXL1, PROZ, LOC100132741, LOC728196, ERV3-2, GZMH, LOC100289230, ZNF566, S100A3, DDX17, GIMAP8,
RBM14-RBM4, PYY2, TENT5D, LOC101928043, LOC729307, ATG4C, TMTC2, HEPH, LOC100287627, DZIP3, LCE1B, TAS2R4, TMEM150A, MAP3K4, LOC100506245, FXYD7, APP, LOC100287877, RBM6, CYP4Z1, PPP3R1, LOC730101, CCDC77, HMOX1, LOC284219,
PIBF1, CTRB2, SLC35E2A, LRRIQ1, RGL4, RAB40A, COL23A1, FLJ11710, SKAP1, ACAD11, RRH, H1-10-AS1, ARFIP1, DDX39B, RGS22, CD24, LOC100506813, NEDD4, ACSM3, DPY19L2P3, CD93, DHRS2, UBLCP1, ZNF572, PASD1,
USP51, CTSZ, AP3B1, CD38, ALKAL2, KCNJ6, CCDC146, DPP10-AS1, TFPI2, BCO1, B3GAT2, ABCA11P, LOC441124, STAT6, OSR2
